Organism: Homo sapiens
Source: Harmonizome dataset Carcinogenome Chemical Perturbation Carcinogenicity Signatures
Set type: small molecule perturbation
Association: gene-small molecule perturbation associations by differential expression of gene following small molecule perturbation
Measurement: gene expression by L1000 assay

Increased expression (24):
LCN2, IKZF1, MYLK, AMDHD2, ATP11B, NR1H2, DIPK1A, SNAP25, DYNLT3, HLA-DMA, BZW2, CIAO3, CLPX, CBR3, CCNH, XKR8, NFATC4, LPAR2, JPT2, FOXRED2, ZNF589, EGF, CHN1, UFM1

Decreased expression (18):
- ZNF586 (zinc finger protein 586)
- CCNB2 (cyclin B2)
- TARBP1 (tRNA guanosine 2 -O-methyltransferase TARBP1)
- HERPUD1 (homocysteine inducible ER protein with ubiquitin like domain 1)
- PRPF4 (pre-mRNA splicing tri-snRNP complex factor PRPF4)
- CRELD2 (CRELD disulfide isomerase 2)
- EIF5 (eukaryotic translation initiation factor 5)
- PCNA (proliferating cell nuclear antigen)
- USP6NL (USP6 N-terminal like)
- FGFR4 (fibroblast growth factor receptor 4)
- WDR7 (WD repeat domain 7)
- CDC20 (cell division cycle 20)
- LDHD (lactate dehydrogenase D)
- ZNF587 (zinc finger protein 587)
- NCBP2 (nuclear cap binding protein subunit 2)
- SLC7A5 (solute carrier family 7 member 5)
- PPOX (protoporphyrinogen oxidase)
- PSMD2 (proteasome 26S subunit ubiquitin receptor, non-ATPase 2)

Gene set: CRCGN010_HEPG2_24H:B16
indole 5.03 um perturbation at 24 h in HEPG2 (Carcinogenome)
